Organism: Mus musculus (genes given as human orthologs)
Source: ChEA3 benchmark signatures
Content: genes that go up after a single transcription factor is knocked out, knocked down or overexpressed (GEO study)

Genes (320):
A4GALT, AARD, ABCB4, ABCD3, ABHD17B, ACAT2, ACER3, ADAM17, ADGRE5, ADI1, ADK, ADRB2, ADSS2, AHSA1, AMIGO2, ANP32E, ANXA1, ANXA3, AP2M1, APOE, ARHGAP45, ARID3A, ARL2, ARL5A, ARL8B,
ARMCX2, ATG16L1, ATP13A2, ATP5MC2, ATP6V1A, ATP6V1B2, ATP6V1E1, ATP8B1, B4GALT4, BCL11A, BEX3, BMAL1, BTBD1, CALM2, CASP3, CAT, CBR1, CCAR1, CCDC126, CCL7, CCN5, CCR5, CD180, CD24, CD300LB,
CD81, CELA1, CFDP1, CHST11, CHURC1, CITED4, CLEC4D, CMTM6, CNN3, CNTNAP2, COX7A2L, CPB1, CREBL2, CYLD, CYRIA, DAP, DCTN6, DDX25, DHCR7, DLG3, DNAJA4, DNAJC7, DNM1L, DOK2, DUSP2,
DYNLL1, DYRK3, E2F6, EBI3, EDNRA, EEF1G, EEPD1, EHD4, EIF1B, ELF1, ENC1, ENPP5, EPDR1, ERCC6L2, ESCO2, ESYT2, ETFB, EVI2A, FAM107B, FAM221A, FDPS, FFAR2, FKBP9, FLCN, FLNB,
FUT4, FUT8, FYB1, GADD45A, GALNT1, GALNT10, GALNT18, GALNT3, GASK1B, GBP3, GCH1, GDF15, GFI1B, GHITM, GLTP, GP5, GPRASP3, GPX3, GRAMD1B, GRB10, GREB1, GRTP1, GSTO1, GUSB, GYG1,
HAUS8, HAVCR2, HDAC1, HDC, HGF, HMGN1, HMGN3, HMOX2, HSBP1, HSD11B1, HSD17B10, HYCC1, HYI, IDH1, IFNGR1, IL18R1, IL1B, IQSEC3, IRAG2, ITGB2, ITPR1, KBTBD2, KHSRP, KLF1, KRCC1,
KRT86, LAMP1, LGALS3BP, LGALS8, LIPA, LONRF1, LSM10, LST1, LXN, LY96, MAPKBP1, MEMO1, MID1IP1, MKRN2, MOB1A, MPND, MPP1, MRPL24, MRPL52, MSMO1, MUC13, NCKAP1, NEK9, NFKB1, NFKBIA,
NGFR, NIPA1, NMB, NMRK1, NOMO1, NRGN, NRN1, NRP1, NT5C3A, NUAK2, OAT, OPTN, ORMDL3, OXCT1, P2RX1, PAICS, PBXIP1, PCBP1, PCBP2, PDE8A, PDHA1, PDLIM1, PDZK1IP1, PHLDA1, PHLDA2,
PHPT1, PI4KA, PIK3CB, PIP5K1B, PLAU, PLEKHB2, POLD4, POLN, POMP, PPIF, PPP2R1A, PRDX3, PRG2, PROS1, PSAP, PSENEN, PSMB9, PSMD10, PTPRU, RAB10, RAB11FIP5, RAC2, RAMP1, RANBP9, RAPSN,
RBM38, RBM43, RBP1, RFTN1, RNF5, RRAGC, RRM1, RXYLT1, S100A8, S100A9, SCAND1, SCARA5, SDSL, SEC11A, SEC14L2, SEL1L3, SELENOS, SERP1, SERPINB2, SGMS1, SGSM1, SH3BGRL, SIRPA, SKAP2, SLC10A3,
SLC13A2, SLC29A1, SLC2A1, SLC38A5, SLC39A8, SLC6A12, SLC9D1, SLPI, SMARCA1, SMIM5, SNX10, SNX24, SOD1, SORD, SORT1, SPINK4, SPP1, SRM, SRSF9, ST13, ST3GAL1, ST3GAL5, STK25, SUCNR1, SUGP2,
SUMO3, SYN2, SYNGR1, TCEAL8, TCEAL9, TCF4, TCN2, TCP1, TEK, TFB2M, TFG, TFRC, TGM2, TLR2, TMEM14C, TMEM158, TMEM176B, TMEM40, TMEM86A, TOP1, TPP1, TPSAB1, TRA2A, TRIB2, TSEN15,
TSG101, TSPAN32, TSPOAP1, TWIST2, UAP1, UBLCP1, UCHL3, UFC1, UNC13B, USP22, USP33, VDAC3, VEGFB, VPS35, VRK3, WHR1, WTIP, XPR1, YWHAQ, ZFPM1

Experiment: AHR KO MOUSE GSE44715 CREEDSID GENE 1466 UP
